CRCGN014_HEPG2_3H:I13
Homo sapiens, Harmonizome dataset Carcinogenome Chemical Perturbation Carcinogenicity Signatures

felbamate 20.15 um perturbation at 3 h in HEPG2 (Carcinogenome)

Set type: small molecule perturbation
Association: gene-small molecule perturbation associations by differential expression of gene following small molecule perturbation
Measurement: gene expression by L1000 assay

Increased expression (67):
- HERC6 (HECT and RLD domain containing E3 ubiquitin protein ligase family member 6)
- P4HTM (prolyl 4-hydroxylase, transmembrane)
- MAP7 (microtubule associated protein 7)
- AMDHD2 (amidohydrolase domain containing 2)
- UBQLN2 (ubiquilin 2)
- CXCL2 (C-X-C motif chemokine ligand 2)
- CBR3 (carbonyl reductase 3)
- INTS3 (integrator complex subunit 3)
- ADRB2 (adrenoceptor beta 2)
- INSIG1 (insulin induced gene 1)
- MAMLD1 (mastermind like domain containing 1)
- STIMATE (STIM activating enhancer)
- SLC25A13 (solute carrier family 25 member 13)
- NFKBIE (NFKB inhibitor epsilon)
- TIAM1 (TIAM Rac1 associated GEF 1)
- PPP1R13B (protein phosphatase 1 regulatory subunit 13B)
- FZD7 (frizzled class receptor 7)
- OXCT1 (3-oxoacid CoA-transferase 1)
- ABCC5 (ATP binding cassette subfamily C member 5)
- ADGRE5 (adhesion G protein-coupled receptor E5)
- PTGS2 (prostaglandin-endoperoxide synthase 2)
- ABHD6 (abhydrolase domain containing 6, acylglycerol lipase)
- NFATC4 (nuclear factor of activated T cells 4)
- CYCS (cytochrome c, somatic)
- GADD45A (growth arrest and DNA damage inducible alpha)
- CCNF (cyclin F)
- DYRK3 (dual specificity tyrosine phosphorylation regulated kinase 3)
- DCUN1D4 (defective in cullin neddylation 1 domain containing 4)
- LCN2 (lipocalin 2)
- SLC25A46 (solute carrier family 25 member 46)
- STAP2 (signal transducing adaptor family member 2)
- IKZF1 (IKAROS family zinc finger 1)
- SLC35A3 (solute carrier family 35 member A3)
- NUDT9 (nudix hydrolase 9)
- PCDHB11 (protocadherin beta 11)
- PRKCD (protein kinase C delta)
- PPARG (peroxisome proliferator activated receptor gamma)
- COQ8A (coenzyme Q8A)
- GPATCH8 (G-patch domain containing 8)
- MLLT11 (MLLT11 transcription factor 7 cofactor)
- ZC3HAV1 (zinc finger CCCH-type containing, antiviral 1)
- HLA-DMA (major histocompatibility complex, class II, DM alpha)
- SIRAL2 (SIR2 antiphage like 2)
- MYLK (myosin light chain kinase)
- SDHB (succinate dehydrogenase complex iron sulfur subunit B)
- MFGE8 (milk fat globule EGF and factor V/VIII domain containing)
- UBE2A (ubiquitin conjugating enzyme E2 A)
- MAST2 (microtubule associated serine/threonine kinase 2)
- EVL (Enah/Vasp-like)
- CARMIL1 (capping protein regulator and myosin 1 linker 1)
- IGF1 (insulin like growth factor 1)
- KIFBP (kinesin family binding protein)
- PARP1 (poly(ADP-ribose) polymerase 1)
- GSTM2 (glutathione S-transferase mu 2)
- NID2 (nidogen 2)
- TIMM17B (translocase of inner mitochondrial membrane 17B)
- KLHL21 (kelch like family member 21)
- KCNK1 (potassium two pore domain channel subfamily K member 1)
- RPS6KA1 (ribosomal protein S6 kinase A1)
- HBZ (hemoglobin subunit zeta)
- LIME1 (Lck interacting transmembrane adaptor 1)
- STXBP1 (syntaxin binding protein 1)
- PLS1 (plastin 1)
- ARPIN-AP3S2 (ARPIN-AP3S2 readthrough)
- FBLN5 (fibulin 5)
- TSPYL1 (TSPY like 1)
- CD180 (CD180 molecule)

Decreased expression (49):
- TLCD3A (TLC domain containing 3A)
- PCNA (proliferating cell nuclear antigen)
- ADI1 (acireductone dioxygenase 1)
- DNAJA3 (DnaJ heat shock protein family (Hsp40) member A3)
- VAT1 (vesicle amine transport 1)
- KDM3A (lysine demethylase 3A)
- SPAG4 (sperm associated antigen 4)
- TBC1D31 (TBC1 domain family member 31)
- SLC35F2 (solute carrier family 35 member F2)
- TLR4 (toll like receptor 4)
- CCDC86 (coiled-coil domain containing 86)
- CTSD (cathepsin D)
- RFC2 (replication factor C subunit 2)
- ALDOC (aldolase, fructose-bisphosphate C)
- AKAP8 (A-kinase anchoring protein 8)
- RRP12 (ribosomal RNA processing 12 homolog)
- NRIP1 (nuclear receptor interacting protein 1)
- SNX11 (sorting nexin 11)
- LORICRIN (loricrin cornified envelope precursor protein)
- YTHDF1 (YTH N6-methyladenosine RNA binding protein F1)
- ACLY (ATP citrate lyase)
- TCTN1 (tectonic family member 1)
- TMEM45A (transmembrane protein 45A)
- DERA (deoxyribose-phosphate aldolase)
- MRPL49 (mitochondrial ribosomal protein L49)
- PECR (peroxisomal trans-2-enoyl-CoA reductase)
- DYNLT1 (dynein light chain Tctex-type 1)
- WDR7 (WD repeat domain 7)
- NR2F6 (nuclear receptor subfamily 2 group F member 6)
- FAM32A (family with sequence similarity 32 member A)
- ELOVL4 (ELOVL fatty acid elongase 4)
- VPS37C (VPS37C subunit of ESCRT-I)
- DNAJC15 (DnaJ heat shock protein family (Hsp40) member C15)
- TMSB4X (thymosin beta 4 X-linked)
- YRDC (yrdC N6-threonylcarbamoyltransferase domain containing)
- FOXD1 (forkhead box D1)
- PAM16 (presequence translocase associated motor 16)
- NKIRAS2 (NFKB inhibitor interacting Ras like 2)
- IPPK (inositol-pentakisphosphate 2-kinase)
- LOC124907782 (dual specificity protein phosphatase 22)
- LIPF (lipase F, gastric type)
- WDR45B (WD repeat domain 45B)
- CDHR1 (cadherin related family member 1)
- FOS (Fos proto-oncogene, AP-1 transcription factor subunit)
- MAP3K7CL (MAP3K7 C-terminal like)
- NAT9 (N-acetyltransferase 9)
- SLC38A12 (solute carrier family 38 member 12)
- SORCS3 (sortilin related VPS10 domain containing receptor 3)
- PUM3 (pumilio RNA binding family member 3)
